Gene list: SODIUM BUTYRATE 5222465 mouse GSE4410 sample 3583
Species: Mus musculus
Database: Enrichr library Drug Perturbations from GEO
Study: GSE4410
Set type: genes differentially expressed after treatment with a drug or compound
Resource: http://www.ncbi.nlm.nih.gov/geo/

Up-regulated or higher (255):
1200015M12Rik, 3930401B19Rik, Abhd17a, Acaa2, Acadm, Acly, Actg1, Actn4, Adam9, Akap12, Akr1b1, Akr1c12, Amd1, Ankrd13a, Anxa5, Ap3s1, Aplp2, Areg, Por, Arl3, Arl6ip1, Arpc3, Atox1, Atp6v0d1, Atp6v1a,
Azin1, BC031181, Bnip3, Bsg, Bud31, Cadm4, Calm1, Calr, Calu, Carhsp1, Ccn1, Ccn2, Ccni, Cd44, Cdk2ap2, Cfap36, Cggbp1, Chchd10, Ckb, Cldn7, Cltc, Clu, Cnep1r1, Cox19, Cox4i1,
Cox6a1, Cox6b1, Cox7a2l, Crip2, Csrp1, Ctnna1, Ctnnb1, Ctsd, Ctsl, Cyb5r3, Cystm1, Dad1, Dctn3, Ddit3, Dhx40, Dap3, Dstn, Dusp1, Dusp14, Dusp2, Dynll1, Dynll2, Dynlt1a, E430024C06RIK, Ecm1,
Edem3, Eef1a1, Egr1, Elf3, Elovl5, Ero1a, Errfi1, Etfdh, F2r, Fam91a1, Fos, Frmd6, Fth1, Ftl1, Gabarapl2, Gatd3a, Gm11702, Gm6788, Gm8225, Got1, Grn, Grpel1, Gsta4, Gsto1, Gstp1,
H1f0, H1f2, H2ac25, H2bc13, H3f3b, H3f5, Hadh, Hadhb, Hdac1, Hexb, Hmgcs1, Hpcal1, Hsp90aa1, Hspa5, Ier3, Ifi30, Ifrd1, Ilk, Isca1, Iscu, Krt18, Krt19, Krt20, Krt8, Las1l,
Lcmt1, Lgmn, Litaf, LOC100045866, LOC100503721, LOC630855, Lss, Map1lc3b, MARC2, Mdh1, Mdh2, Med10, Med31, Micu1, Mindy3, Mknk2, Mmp10, Msrb1, Mt1, Mt2, Myl12b, Myl6, Myo1d, Nabp1, Ndrg1,
Ndrg4, Ndufa1, Ndufv3, Neat1, Nedd8, Nherf1, Nop10, Nos3, Nptn, Nr4a1, Oaz1, Oaz1-ps, Ostc, Pacsin2, Papss1, Pdcl3, Pebp1, Pfdn6, Pgm1, Pkm, Plat, Pld3, Plk2, Polr2b, Polr2j,
Polr2k, Polr2l, Prdx1, Prr13, Psma2, Psmb4, Psmd2, Psmd5, Psmd8, Ptgs2, Pxn, Rack1, Ramp3, Rars1, Rell1, Rfk, Rhob, Rnf181, Rpl31-ps17, Rpl37a, Rpl8, Rplp0, Rps10, Rps15a, Rrp1,
Rsu1, S100a11, Sap18b, Saraf, Sat1, Scel, Serpine1, Sertad2, Spp1, Sgta, Skp1, Slc25a3, Slc25a39, Slc2a1, Slc30a4, Slc40a1, Snap47, Snrpd2, Snx2, Sptan1, Sqstm1, Srebf1, Srp14, Srxn1, Stx7,
Sub1, Supt5, Syap1, Taf13, Taldo1, Tinagl1, Tma7, Tmbim4, Tmem230, Tmem41a, Tmsb4x, Tpst2, Tpt1, Trappc10, Ttll1, Tuba1a, Tuba4a, Txnip, Ubac1, Ubb-ps, Ubc, Uchl1, Uqcrfs1, Uqcrh, Vcl,
Vdac2, Vkorc1, Vmp1, Vti1b, Zfand6

Down-regulated or lower (345):
Wnt7a, Npm1, Gsr, D17H6S56E-5, Hmgb1, Rbms1, Prom1, Hsp90ab1, Myo1c, Tcp1, Eif3a, Hmgb3, Morf4l1-ps1, Rps23, Ube2c, Pabpn1, Tgfbr2, Abcc3, Snrpd1, Kpna2, Ssrp1, Ap2m1, Cdk4, Nop58, Plp2,
Uqcrb, Gm11847, Slc38a1, Arhgdia, Fst, Ppp2r1a, Ran, Ywhaz, Ywhae, Gpx1, Kcnk1, Peg3, Vcp, Gm5643, Hspd1, GM20253, Lrrc58, Pdcd6, Plk1, Aurka, Gnl3, Psma3, Hmgb2, Rpl13, Gm12191,
Ufc1, Hint1, Cdh2, Lbr, Agpat3, Ctbp1, Phlda3, Trim28, Ccnd1, Fhl2, Acot9, Hax1, Msln, Erh, Wdr45b, Mcm4, Mrps18b, Cdc20, Pwp2, Limd2, Rps11, Mybbp1a, Tceal9, Bicc1, Eif1,
Vamp8, Psmd14, Znhit1, LOC100503055, Gm6402, H2az1, Banf1, Cldn3, Slc25a5, Kpnb1, Acsl5, Ppbp, Prpf8, Polr2m, Plpp2, Pcbp1, Aprt, Pbk, Bag2, Spint2, Ptges3, Macroh2a1, Ei24, Rps27l, Htra1,
Ccna2, Eef1e1, Gm10335, Ccnb2, Spns2, Gm13363, Tubb6, Larp1, Eif2s2, Gm2710, Gm10709, Adamts5, Adamts1, Dtd1, Prmt1, Sumo3, Gnb2, Eef1b2, Hspe1, Gars1, Slc3a2, Srm, Cdc34, Dnajc5, Gclm, Selenot,
Ahnak, Clic1, Tnnt2, Hnrnpd, Sema3c, Mki67, Atg9b, Apex1, Arfgef1, Cse1l, Anp32b, Rrs1, Pcolce, Gsta1, Itga3, Pdia3, Morf4l2, Gng5, Mcm6, Tk1, Tuba1b, Nup107, Ephx1, Nucks1, Tacc2,
Hmga2, Ccng1, Cct6a, Rpl13a, Timm23, Phgdh, Srsf1, Hnrnpa2b1, Cdk2ap1, Nme1, Ptbp1, Ptpmt1, Pgam5, Hnrnpu, Irs1, Plin2, LOC100504949, Cks1b, Cbfb, Gm8096, Cct5, Elovl6, Ywhah, Eif4a1, Pcna,
Plxnb2, Gm3150, H2ac23, Trim59, Slc38a2, Mrpl27, Hnrnpab, Zmat3, Srsf6, Clptm1l, Tipin, Eps8, Rps29, Kansl2, Esd, Rbbp7, Yeats4, Ranbp1, Me1, Mid1ip1, Dhx15, Srsf5, Eif5a, Tnfrsf12a, S100a6,
Alyref, Eif1a, Lgals3, GM19420, Cdk1, Lamtor1, Ppia, Xpo1, Fgfbp1, Acat2, Cldn6, GM19558, Gm16374, Rab34, Nudcd2, Snx9, Ptprb, Lxn, Timp2, Cul1, Smtn, Bri3, Mrpl12, Eno1b, Actr3,
Rpl14-ps1, Ppp1r14b, Wasl, Hnrnpa3, Atp6v1f, Rpl27a, Cks2, Hmga1b, Rpl28, Serpinb9, Sumo2, Csde1, Lasp1, Ybx3, Eif4g2, Atp1b3, Erdr1x, S100a16, Gar1, Rpl7a, Fbl, Hdgf, Swi5, Capns1, Rrm2,
Dbf4, Aimp2, Cdh16, Bok, Eif3d, Myof, C1qbp, Tubb5, Lsm4, Fabp5, Snrpe, Plscr2, Ddx3x, Nono, Capn2, Rbx1, GM3601, Naca, Eif4a3, Rdh11, Ndufs3, Mal, Psmc3, Trip6, Rassf7,
Cd151, Arl6ip4, Fus, Anln, Nutf2, Nckap1, Ppp2ca, Zzz3, Hectd1, Mapk6, Gclc, Nucleolin, Mcm7, Nap1l1, Cenpa, Ldha, Mrfap1, Ampd2, Cnbp, BC094435, Bhlhe40, Rps3a1, Hnrnpk, Rheb, Rps27rt,
Sprr1a, Nedd4, Anxa3, Ptma, Ahcy, Cers2, Hmgn1, Bax, Nhp2, Ccnd2, Nop56, Chmp6, Gm13430, Npepps, Pfn1, Nupr1, Itgb2, Set, Ajuba, Ly6c1, Alyref2, Ly6a, S100a4, Dlg1, Coa3,
Sltm, Anxa1, Rbm3, Hmgn2-ps1, Lad1, Eif5, Snrpb, Rrm1, Hk2, Nme2, Dek, Mbnl1, Gdf15, Hnrnpf, Cdv3, Timm13, Krt7, Fads2, Tpm1
